CPC006 RKO 6H-trichostatin a-10.0
Homo sapiens, Enrichr library LINCS L1000 Chem Pert

Set type: genes differentially expressed after treatment with a drug or compound
Resource: https://clue.io/

Up-regulated or higher (145):
HLA-DRA NIBAN1 NUDCD3 ETF1 MIS18A AHCYL2 DR1 SLC14A2 KIF18B CREBL2 NRG1 BATF DTNA ZNF83 NR4A3 COCH ADAM17 PROS1 ZNF586 CDC14B APBA1 HAVCR1 ZNF821 ARHGEF18 ENPP1
PIGF GNAQ EDNRA DMWD GJB3 CDKN2A GHR AGL CAPRIN1 CORO1A NAXD RAB27A PRCP CCNA1 CLDN15 BMP15 DMAC2 RREB1 ALAD PTK2B ACKR4 REEP4 ADCK2 FBXO9 ARHGAP11A
CALM1 PPP1R14B EPOR DUSP22 CA12 POU3F2 GRN STUM PLEKHM1 KHDRBS3 PAGR1 EMG1 ELK1 DICER1 ZNF862 CPS1 GRK6 ATXN2L HUNK ALAS1 RPA1 PMP22 AURKA KRT31 ITM2B
CYP51A1 NPBWR2 PRY C11orf71 SERPINB13 NR0B1 RARB UCP3 KAT7 NR0B2 CEP85 EPHA3 FERMT2 ARHGAP28 LAMA3 CD36 ARIH1 CHRNG IL17RC TEDC2 ATN1 C1orf35 ALDOB ITGB3 CD7
TMEM230 BAD ZNF91 ENSA PMPCA DRD1 KCNJ13 DNASE1L3 PPP2R5D GADD45A BBIP1 DKFZP434A062 CREG1 CDC20 ST3GAL6 NEU2 COPS8 CDS2 IFT74 MAP3K4 AAK1 ARID1A XK NR2F6 CRTC3
APMAP FBXL14 EPS8L1 BMP10 EPS8 CCKBR MSX1 CEP135 PTPRC COPS7B ALDH7A1 PNLIPRP2 HBS1L NPEPL1 BNIP3 COPZ1 IL13RA1 RIPOR1 BFSP2 BRIP1

Down-regulated or lower (88):
ACOT7, ACTR2, ACVR1, ADM, AHNAK, AKR1C1, AKT3, ALDOA, ALX3, AP3D1, APOC4, ARHGAP28, ASB4, ASF1B, ASGR1, ASGR2, ATG4A, ATRAID, BBS4, BCAM, BCKDK, BCL2L1, BCLAF1, BEX4, BRCA2,
C11ORF48, C2CD2, CACNA1C, CAV2, CAV3, CCHCR1, CDH6, CDHR1, CEP76, COX7C, CROCC, CRYZ, DCAF8, DDR1, DDX28, DDX3X, DMAC2L, DNAH17, DNAJC4, DOCK6, DOCK9, EBAG9, EHD2, EID1, EIF3M,
ERLIN1, GRM5, H3C8, HAX1, HBB, HEMK1, HNRNPR, HRC, HTRA1, IGFALS, IL11RA, IL12A, ITGA2B, JMJD6, JPT2, LPGAT1, METRN, MFNG, NCAPD2, NMT1, PHC1, PRDM16, PSMC4, RAB11B, RAE1,
RFX5, SQSTM1, TCERG1, TMEM144, TRAPPC3, TUBB6, URI1, WDR26, XPNPEP1, ZNF324, ZNF79, ZNHIT3, ZNHIT6
